Gene set: Edoxaban (tosylate monohydrate)_CHP-212
Species: Homo sapiens
Database: Harmonizome dataset Tahoe Therapeutics Tahoe 100M Perturbation Atlas
Description: Edoxaban (tosylate monohydrate) perturbation in CHP-212 cell line (Tahoe Therapeutics)
Set type: drug perturbation
Association: gene-drug perturbation associations by differential expression of gene following drug perturbation
Measurement: gene expression by RNA-seq

Increased expression (100):
FAM13A, KDM3A, HELZ, DDX1, HSP90AB1, NAMPT, LPIN1, WAC, ZNF292, SSBP2, OGA, ACSL3, PKM, RNF145, NPEPPS, SPTBN1, TNKS, HMGB2, RAD21, UBR5, SPAG9, HSPA5, WDR45B, GARS1, MARCHF6,
FXR1, XPO1, DST, RPS6KB1, DDIT4, MED13L, LMNA, NCKAP1, MMAB, NBAS, ANXA2, SEPTIN9, ITPRID2, MLLT10, SMG7, PPP2R2A, TAF1D, USP9X, DHX15, HNRNPU, SETD5, PPP1R15B, SUCO, CDC27, NUP58,
YWHAE, ADAM9, CNOT2, DHX9, RIOK3, KMT2C, PJA2, CNOT1, ZFAND3, PSME4, DYRK1A, PUM2, WDR43, VAPA, NUDT21, SCD, HNRNPK, CASC3, SRP54, CHD1, UBQLN1, TOP2B, KMT2E, RPL41, BHLHE40,
ENAH, AUH, ARID4B, SEC63, UBA6, NFE2L1, USP3, MSMO1, RBPJ, GPCPD1, COL3A1, TRIM37, GOLGA4, RBM33, BRWD1, GNA13, PPP1CB, USP9Y, PICALM, FNBP1, ZNF148, AGFG1, P4HA1, ECT2, ABI2

Decreased expression (100):
- IGF2 (insulin like growth factor 2)
- NRG1 (neuregulin 1)
- NALF1 (NALCN channel auxiliary factor 1)
- LSAMP (limbic system associated membrane protein)
- GAPDH (glyceraldehyde-3-phosphate dehydrogenase)
- PTPRD (protein tyrosine phosphatase receptor type D)
- BCAS3 (BCAS3 microtubule associated cell migration factor)
- RBMS3 (RNA binding motif single stranded interacting protein 3)
- SYT1 (synaptotagmin 1)
- EXT1 (exostosin glycosyltransferase 1)
- FMN1 (formin 1)
- VCL (vinculin)
- THSD4 (thrombospondin type 1 domain containing 4)
- ZBTB20 (zinc finger and BTB domain containing 20)
- CADM2 (cell adhesion molecule 2)
- BPTF (bromodomain PHD finger transcription factor)
- LRFN5 (leucine rich repeat and fibronectin type III domain containing 5)
- NREP (neuronal regeneration related protein)
- AKAP12 (A-kinase anchoring protein 12)
- ANTXR1 (ANTXR cell adhesion molecule 1)
- UNC5C (unc-5 netrin receptor C)
- ZNF804A (zinc finger protein 804A)
- CUX1 (cut like homeobox 1)
- CPED1 (cadherin like and PC-esterase domain containing 1)
- ACTG1 (actin gamma 1)
- GULP1 (GULP PTB domain containing engulfment adaptor 1)
- PRKCA (protein kinase C alpha)
- COL4A5 (collagen type IV alpha 5 chain)
- RPL23 (ribosomal protein L23)
- B3GALT1 (beta-1,3-galactosyltransferase 1)
- IMMP2L (inner mitochondrial membrane peptidase subunit 2)
- BICD1 (BICD cargo adaptor 1)
- PABPC1 (poly(A) binding protein cytoplasmic 1)
- PTPRE (protein tyrosine phosphatase receptor type E)
- GREM2 (gremlin 2, DAN family BMP antagonist)
- SLIT2 (slit guidance ligand 2)
- IGFBP3 (insulin like growth factor binding protein 3)
- KLHL13 (kelch like family member 13)
- DPH6 (diphthamine biosynthesis 6)
- RPTOR (regulatory associated protein of MTOR complex 1)
- SMARCC1 (SWI/SNF related BAF chromatin remodeling complex subunit C1)
- ST6GALNAC3 (ST6 N-acetylgalactosaminide alpha-2,6-sialyltransferase 3)
- HIP1 (huntingtin interacting protein 1)
- COL1A1 (collagen type I alpha 1 chain)
- SMYD3 (SET and MYND domain containing 3)
- BMPR2 (bone morphogenetic protein receptor type 2)
- CRH (corticotropin releasing hormone)
- PTPRK (protein tyrosine phosphatase receptor type K)
- MAPK10 (mitogen-activated protein kinase 10)
- RPS6 (ribosomal protein S6)
- RNF213 (ring finger protein 213)
- PLAT (plasminogen activator, tissue type)
- PITPNC1 (phosphatidylinositol transfer protein cytoplasmic 1)
- DNAH14 (dynein axonemal heavy chain 14)
- TRIO (trio Rho guanine nucleotide exchange factor)
- TCF7L2 (transcription factor 7 like 2)
- NPAS2 (neuronal PAS domain protein 2)
- LPP (LIM domain containing preferred translocation partner in lipoma)
- ASH1L (ASH1 like histone lysine methyltransferase)
- TPST1 (tyrosylprotein sulfotransferase 1)
- LRBA (LPS responsive beige-like anchor protein)
- DCAF7 (DDB1 and CUL4 associated factor 7)
- PDZRN3 (PDZ domain containing ring finger 3)
- MBD5 (methyl-CpG binding domain protein 5)
- HSP90B1 (heat shock protein 90 beta family member 1)
- AFF3 (ALF transcription elongation factor 3)
- IGFBP5 (insulin like growth factor binding protein 5)
- RPLP1 (ribosomal protein lateral stalk subunit P1)
- EFNA5 (ephrin A5)
- MAML2 (mastermind like transcriptional coactivator 2)
- DNM3 (dynamin 3)
- NBEA (neurobeachin)
- PLEKHA5 (pleckstrin homology domain containing A5)
- TANC2 (tetratricopeptide repeat, ankyrin repeat and coiled-coil containing 2)
- ATRNL1 (attractin like 1)
- RAD51B (RAD51 paralog B)
- SLC8A1 (solute carrier family 8 member A1)
- CEMIP (cell migration inducing hyaluronidase 1)
- EGR1 (early growth response 1)
- RPL31 (ribosomal protein L31)
- NRP1 (neuropilin 1)
- GSE1 (Gse1 coiled-coil protein)
- ARID1B (AT-rich interaction domain 1B)
- SP100 (SP100 nuclear body protein)
- PDE4D (phosphodiesterase 4D)
- TRIB2 (tribbles pseudokinase 2)
- PACS1 (phosphofurin acidic cluster sorting protein 1)
- TCF12 (transcription factor 12)
- ZNF609 (zinc finger protein 609)
- TIMP3 (TIMP metallopeptidase inhibitor 3)
- TPM1 (tropomyosin 1)
- TENM4 (teneurin transmembrane protein 4)
- RPL35A (ribosomal protein L35a)
- MYO9A (myosin IXA)
- MSI2 (musashi RNA binding protein 2)
- PDE3A (phosphodiesterase 3A)
- ZSWIM6 (zinc finger SWIM-type containing 6)
- FHIT (fragile histidine triad diadenosine triphosphatase)
- GBE1 (1,4-alpha-glucan branching enzyme 1)
- RHOBTB3 (Rho related BTB domain containing 3)
